# Safety Tofacitinib Citrate Areata GSE80688 1

Organism: Homo sapiens
Source: Enrichr library RNAseq Automatic GEO Signatures Human
Set type: genes differentially expressed between conditions of a GEO RNA-seq study

Up-regulated or higher (250):
ACSL3, ACTBL2, ACTN1, ADGRA3, ADGRL2, ADIPOR2, AFAP1L1, AFDN, AGL, ALDH18A1, ANXA3, AP3B1, APLP2, ARF4, ARHGAP29, ARL1, ARL15, ATOSA, ATP2A2, BPNT2, C6orf62, CANX, CAST, CCDC138, CCDC43,
CCT2, CDS1, CDV3, CEMIP, CENPN, CHST9, CIMAP3, CLDN12, CLDN14, CLTC, CNN3, CNOT7, COL15A1, COL4A1, COPB2, COX11, CTNNB1, CTPS1, CUL3, DDX1, DIAPH2, DIAPH3, DIPK2A, DNAH10, DNAH14,
DNAJC3, DNAJC6, DSG4, DYNAP, EAF1, EFL1, EIF2S1, EIF4E, EIF5, ENC1, EPGN, EPRS1, ERLEC1, ESM1, EXOC6, FAM114A2, FAM168B, FAM199X, FAM8A1, FAT3, FHOD3, FMN1, FOXO1, FZD3, FZD5,
GABRQ, GCLC, GCLM, GJA1, GMCL1, GPC4, GPC6, GPRC5D, GRHL1, GSPT1, HAPSTR1, HBS1L, HDHD2, HHAT, HK2, HNRNPA1P10, HSP90B1, HSPA14, HSPA4, IARS1, ITGB1, JMY, KBTBD11-OT1, KCNH5, KCNIP4,
KCNK2, KIF11, KIF21A, KIFAP3, KPNB1, KRTAP19-3, KRTAP19-5, LGR4, LHFPL2, LIG4, LRRC59, MAN1A2, MAP7, MAPK1IP1L, MARCHF5, MEST, METAP2, MICU2, MINDY3, MMP16, MOAP1, MOB4, MORF4L2, MOSPD1, MREG,
MRPL42, MTHFD2L, MTMR2, MYH10, MYO5B, MYO6, NAA15, NAP1L5, NARS1, NET1, NETO2, NID1, NUDT15, NUP133, OCLN, PALLD, PALMD, PCDH7, PDIA3P1, PDLIM5, PDZD8, PFN2, PGBD3, PGGT1B, PLA2G12A,
PLB1, PLEKHA8, PLEKHG1, PNMA1, PPFIA1, PPM1H, PPP1CB, PPP1R2, PPP2R1B, PPP2R2A, PPP3CB, PPP3R1, PREP, PRKN, PRSS35, PSMD12, PTP4A1, RAB3B, RAD23B, RAI14, RANBP9, RGS5, RHOQ, RIOX2, RMDN2,
RMND5A, RNF103, RNF11, RNF145, RNF182, RP11-514P8.7, RP11-849F2.7, RRAS2, SAMD5, SCAMP1, SCOC, SEC63, SEH1L, SELENOP, SEMA6A, SLC20A2, SLC25A36, SLC27A6, SLC30A1, SLC35G1, SLC39A6, SLC39A8, SLC40A1, SLC51B, SLC6A14,
SORT1, SOX9, SP6, SPCS3, SPOCK1, SPTLC3, SSTR1, STARD4, STEAP2, STK26, STOX1, STRAP, STT3B, TARS1, TCAF1, TGFA, TM4SF1, TM9SF3, TMED10, TMEM167A, TMX3, TOP1, TP53INP2, TPM1, TRIL,
TRIM2, TRPS1, TUB, TUSC3, TXNRD1, UACA, UAP1, UBA5, UBE2A, UBE2H, UBE2J1, UBXN10, UHRF1, USP14, USP6NL, VMA21, VPS26A, WASL, WDR26, WEE1, ZC3H11B, ZFAND6, ZMPSTE24, ZNF275, ZNF664

Down-regulated or lower (250):
CENPP, SNRNP70, OASL, TRPV2, TAFAZZIN, NBL1, PPP1R18, RGS14, NLRC5, MICALL2, RP11-411B6.6, CYP17A1, CTD-2369P2.10, HLA-B, CD207, DGKA, AJM1, SERPINF2, TRIM47, MMP25, KLHL17, GZMH, IL11RA, MVP, HLA-DPB1,
DPEP2, CD52, TRIM7, TEN1-CDK3, RELB, FFAR2, TSPAN32, CD300A, TNFRSF14, WNT7B, MOV10, ZNF683, SNX20, PIK3R6, GALT, SBNO2, JMJD6, PLD2, TNK1, TMEM266, SACK1F, IL27RA, IFI27, CD7, UBE2L6,
MMP28, COX19, SLA2, DNAH9, ISG15, RPS6KA4, PTPRCAP, ZDHHC18, PPM1M, CDC25B, GFUS, MST1R, ESPN, SLC43A1, PSMB9, SLC25A29, TNFRSF6B, GPR132, NECAP2, ADAM8, RP11-1094M14.8, PNMA3, TRPM2, CORO1A, RBP5,
GRK2, FASLG, CIMAP1B, CISH, CCL26, IFI6, PLEK2, DDB2, TBC1D10C, TNFRSF25, PRMT2, KRT1, MAP3K6, IFITM3, NCF2, EVL, PPM1J, PARP12, HCK, CGAS, SPI1, LTB4R, CLDN15, CCL27, DTX2,
IL20RB, REC8, GPR68, FUT7, SLC27A3, PHF11, SEPTIN1, IL17REL, SECTM1, TBC1D2, SHFL, HLA-DQB2, PARVG, DEF6, UBA7, HLA-DRB1, PRICKLE4, SLFN12L, CYBC1, IL15RA, MYO1F, FBF1, HEXD, FLT3LG, NFKBIE,
CD247, MMP19, NKG7, FCGBP, PIK3CD, TIPE2, SLC16A3, BCL3, CD74, SLC25A19, BATF3, ORAI1, FGFR3, HCAR2, PTPN7, AC241585.1, BATF2, XAF1, CXCR1, SNAI3, TAP1, NFKB2, IL32, RGS12, IRF7,
LAT, HLA-F, LY6D, HBA1, TEPSIN, IGFLR1, ZNF767P, RNF31, CD3D, RIPK3, ACAP1, NAPSA, IRF3, TNFSF14, RUFY4, IL18BP, PSMB8, IFITM1, SOCS1, LST1, HLA-E, HAPLN3, KYAT1, TAPBP, HLA-C,
LPCAT4, WNT4, RTP4, HCG4P11, CTSW, PTP4A3, RP11-313P13.4, SLC12A9, MX1, TMEM42, CYP4F12, HBB, ARID5A, APOBEC3D, EXOC3, IRF1, PLA2G4F, MYO1G, OPTN, PRF1, RHBDF2, TMUB2, CLK3, CARD9, KREMEN2,
LYPD1, GNLY, FOXP3, CLEC2B, USF1, CST7, MAP3K14, HBA2, SYNGR2, RP11-468E2.4, PTGES, LIME1, TNFRSF1A, CCL2, TRIM21, TNFRSF18, OAS2, LCK, TNFRSF4, AC245100.1, COPS7B, PCGF1, AC007325.2, OGFR, SIT1,
KRI1, PTGIR, BEST2, CFB, LGALS9C, ARHGAP9, ACAP3, FBXO44, IRF9, GBP2, IFI30, LTB, ENTR1, PTPN6, IFI35, CXXC1, CCL19, DHX58, RNF166, RRAS, RGS19, PARP10, BATF, MX2, CALHM6

Study: GSE80688
